adrenosterone-5045
Homo sapiens, Harmonizome dataset CMAP Signatures of Differentially Expressed Genes for Small Molecules

Set type: small molecule perturbation
Association: gene-small molecule associations by differential expression of gene following small molecule perturbation
Measurement: gene expression by microarray

Increased expression (99):
- AAK1 (AP2 associated kinase 1)
- ADARB1 (adenosine deaminase RNA specific B1)
- ALDH2 (aldehyde dehydrogenase 2 family member)
- ALOX12P2 (arachidonate 12-lipoxygenase pseudogene 2)
- ANGEL2 (angel homolog 2)
- APOC4 (apolipoprotein C4)
- ARHGAP35 (Rho GTPase activating protein 35)
- BAZ1B (bromodomain adjacent to zinc finger domain 1B)
- BBC3 (BCL2 binding component 3)
- BICD1 (BICD cargo adaptor 1)
- BTRC (beta-transducin repeat containing E3 ubiquitin protein ligase)
- CADM3 (cell adhesion molecule 3)
- CD4 (CD4 molecule)
- CD8B (CD8 subunit beta)
- CDX1 (caudal type homeobox 1)
- CEACAM5 (CEA cell adhesion molecule 5)
- CNGB3 (cyclic nucleotide gated channel subunit beta 3)
- CNKSR2 (connector enhancer of kinase suppressor of Ras 2)
- CNNM4 (cyclin and CBS domain divalent metal cation transport mediator 4)
- CWH43 (cell wall biogenesis 43 C-terminal homolog)
- DCTN1 (dynactin subunit 1)
- DGKA (diacylglycerol kinase alpha)
- DSCR4 (Down syndrome critical region 4)
- DTNA (dystrobrevin alpha)
- DUSP1 (dual specificity phosphatase 1)
- EFNB3 (ephrin B3)
- EGFR (epidermal growth factor receptor)
- FEZ1 (fasciculation and elongation protein zeta 1)
- FGF21 (fibroblast growth factor 21)
- FGF4 (fibroblast growth factor 4)
- FLCN (folliculin)
- GAL (galanin and GMAP prepropeptide)
- GNAO1 (G protein subunit alpha o1)
- GOLGA8A (golgin A8 family member A)
- GPATCH4 (G-patch domain containing 4 (gene/pseudogene))
- GRAMD1C (GRAM domain containing 1C)
- GREB1L (GREB1 like retinoic acid receptor coactivator)
- GRK2 (G protein-coupled receptor kinase 2)
- GRM7 (glutamate metabotropic receptor 7)
- HEATR6 (HEAT repeat containing 6)
- HIVEP3 (HIVEP zinc finger 3)
- HLCS (holocarboxylase synthetase)
- HUWE1 (HECT, UBA and WWE domain containing E3 ubiquitin protein ligase 1)
- IDI2-AS1 (IDI2 antisense RNA 1)
- IFNA14 (interferon alpha 14)
- IGL (immunoglobulin lambda locus)
- IGLL3P (immunoglobulin lambda like polypeptide 3, pseudogene)
- IL18R1 (interleukin 18 receptor 1)
- ITGB4 (integrin subunit beta 4)
- KDM4B (lysine demethylase 4B)
- KIR2DS1 (killer cell immunoglobulin like receptor, two Ig domains and short cytoplasmic tail 1)
- KLHL22 (kelch like family member 22)
- KLK1 (kallikrein 1)
- KRT86 (keratin 86)
- LIMD2 (LIM domain containing 2)
- LY86 (lymphocyte antigen 86)
- MAPK11 (mitogen-activated protein kinase 11)
- MEF2D (myocyte enhancer factor 2D)
- MOGAT2 (monoacylglycerol O-acyltransferase 2)
- MTCP1 (mature T cell proliferation 1)
- NCOA2 (nuclear receptor coactivator 2)
- NOP16 (NOP16 nucleolar protein)
- NRP2 (neuropilin 2)
- OBSCN (obscurin, cytoskeletal calmodulin and titin-interacting RhoGEF)
- ODAD2 (outer dynein arm docking complex subunit 2)
- ORC5 (origin recognition complex subunit 5)
- PDPR (pyruvate dehydrogenase phosphatase regulatory subunit)
- PELI2 (pellino E3 ubiquitin protein ligase family member 2)
- PFKFB2 (6-phosphofructo-2-kinase/fructose-2,6-biphosphatase 2)
- PHLDB1 (pleckstrin homology like domain family B member 1)
- PNLIPRP2 (pancreatic lipase related protein 2 (gene/pseudogene))
- PPP1R7 (protein phosphatase 1 regulatory subunit 7)
- PRKAR1B (protein kinase cAMP-dependent type I regulatory subunit beta)
- PTCRA (pre T cell antigen receptor alpha)
- RAD52 (RAD52 DNA repair protein)
- RAPGEF5 (Rap guanine nucleotide exchange factor 5)
- REEP2 (receptor accessory protein 2)
- RNF126P1 (ring finger protein 126 pseudogene 1)
- RPL35A (ribosomal protein L35a)
- RRP12 (ribosomal RNA processing 12 homolog)
- RUNX1 (RUNX family transcription factor 1)
- SCN1B (sodium voltage-gated channel beta subunit 1)
- SEMA3F (semaphorin 3F)
- SEMA4F (ssemaphorin 4F)
- SERHL2 (serine hydrolase like 2)
- SGCD (sarcoglycan delta)
- SLC25A37 (solute carrier family 25 member 37)
- SLC2A9 (solute carrier family 2 member 9)
- TBC1D22A (TBC1 domain family member 22A)
- TBX5 (T-box transcription factor 5)
- TCL6 (T cell leukemia/lymphoma 6)
- TCP11L1 (t-complex 11 like 1)
- TET3 (tet methylcytosine dioxygenase 3)
- TRAF3IP3 (TRAF3 interacting protein 3)
- USP20 (ubiquitin specific peptidase 20)
- WHRN (whirlin)
- WNK1 (WNK lysine deficient protein kinase 1)
- ZBBX (zinc finger B-box domain containing)
- ZMIZ2 (zinc finger MIZ-type containing 2)

Decreased expression (100):
ANKFY1, ANXA10, ASB13, ATAD5, B4GALNT1, BFSP1, C14orf93, C22orf46P, CA11, CADPS2, CAPN5, CBL, CBX7, CHKB, CINP, CLDN1, CLIC3, CNN1, CORT, CREB5, CWF19L1, CXCL2, CXCL3, CYP39A1, CYP7B1,
DRC8, DTWD1, EGF, ERAP2, FGF23, GALT, GAREM1, GMEB1, GPC3, GTF2F2, H2AJ, HNRNPA3P1, IFT54, IFT74, IKZF5, IL6, KCNJ2, KIAA0753, KLC2, KLF13, KLHL28, LATS1, LMO7, MAPK12, MED31,
MON1B, MYLIP, NFKBIL1, NINJ1, ODF2, OR2F1, OSBP2, PARP16, PDE6C, PIM2, PLEKHG6, PRICKLE3, PRSS53, PTK7, RASSF8, RELB, RGCC, RGS19, RIN1, RNF39, SCARA3, SLC25A23, SLC35F6, SLC46A3, SNHG20,
SNTA1, STAG3L1, STBD1, STEAP4, SUGCT, TAB1, TEAD3, TINF2, TMBIM1, TMC5, TMEM209, TMEM53, TMOD3, TRABD, TUBA3C, UGGT2, VASH2, ZBTB6, ZFHX3, ZNF253, ZNF37BP, ZNF480, ZNF668, ZNF813, ZNF862
